# lansoprazole

Organism: Homo sapiens
Source: DSigDB
Evidence: expression signature from Connectivity Map microarrays

Down in HL60 cells (3):
FN1 RGS1 TBC1D30

Up in MCF7 cells (4):
- ALDH1A3 (aldehyde dehydrogenase 1 family member A3)
- CYP1A1 (cytochrome P450 family 1 subfamily A member 1)
- CYP1B1 (cytochrome P450 family 1 subfamily B member 1)
- TIPARP (TCDD inducible poly(ADP-ribose) polymerase)

Up in PC3 cells (1):
- PIP5K1A (phosphatidylinositol-4-phosphate 5-kinase type 1 alpha)
